# SLITRK3

Organism: Homo sapiens
Source: Harmonizome dataset CM4AI KOLF21J CRISPRi Gene Perturbation Atlas
Set type: gene perturbation
Association: gene-gene perturbation associations by differential expression of gene A following perturbation of gene B
Measurement: gene expression by RNA-seq

SLIT and NTRK-like family, member 3. Members of the SLITRK family, such as SLITRK3, are integral membrane proteins with 2 N-terminal leucine-rich repeat (LRR) domains similar to those of SLIT proteins (see SLIT1; MIM 603742). Most SLITRKs, including SLITRK3, also have C-terminal regions that share homology with neurotrophin receptors (see NTRK1; MIM 191315). SLITRKs are expressed predominantly in neural tissues and have neurite-modulating activity (Aruga et al., 2003 [PubMed 14557068]).[supplied by OMIM, Mar 2008] (NCBI Entrez Gene Database, 22865)

Increased expression (221):
DPPA3, LIX1, SCRT2, RSAD2, CACNG2, SLC10A1, OR10AG1, TBX20, SMTNL1, PCDHGA7, PEX12, ELAVL4, HMGCLL1, PODNL1, OXCT2, NWD1, FAM194C, B3GNT3, SCIN, CD34, LILRB3, CLEC19A, ANKFN1, DMRT1, CATSPERZ,
CTSS, ISL1, EVI2A, H3-5, PCDHGB3, PEAK3, PROB1, AADACL3, CD300A, TOMM20L, INSM2, CRB1, TRIM15, KLRK1, SLC46A2, SCN2B, CTRL, SLC6A4, ZACN, FOLR1, HSD3B7, NAA11, NPIPA8, S100A5, CIMIP4,
CIMIP2C, LCN12, SHISA7, LRG1, LRRC10B, EPCIP, ADAMTSL4-AS2, LOC124903233, SLC9C2, REN, RSPO2, SMIM45, H3-7, UBE2U, TEX46, ASIC4, PCDHGA9, CNTN6, KL, ABCA9, ZNF705D, KHDC1L, ZNF726, OR10H4, AVPR1A,
TREX2, SLC2A5, SLC2A2, OR6F1, FMO2, LOC124901449, GPR132, SEPTIN14, TAS1R1, LTB, ACTL10, CFAP99, TUBA3E, CLDN9, TSGA10IP, FAM43B, CALCA, PLAAT4, CBLN2, MYOCOS, C1QTNF1, PRR18, PRR4, FOXI2, SQOR,
STX11, TUBAL3, KCNK3, RGS13, EBLN1, ANKRD61, CDHR5, MKRN3, RNASE11, OLFML1, GLT1D1, CCL24, PMP2, CMTM2, PPY, NPAS4, EPO, WDFY4, OR13A1, AGR2, HSPB9, SPRN, CHRFAM7A, PKDREJ, C11orf16,
CD52, C8G, VAV1, CD28, MOG, HLA-G, ESPNL, MAP10, CNGB1, GOLGA8H, SPATA9, KLK6, KLK7, COX6A2, FIBIN, ENTPD8, FOXE3, LMOD2, VWA3A, LYL1, VWA7, CHI3L1, CPZ, PRDM12, PPP1R3A,
FOXG1, ANGPTL5, TPPP3, KCNK18, ABRA, MYL7, VWC2L, TDO2, ICAM2, AMPD1, SOST, C10orf90, ZC2HC1B, AGBL4, ACADL, CCNO, BMP5, SP6, HMX3, PRDM13, DDX53, NBEA, WDR12, ARHGAP11A, KIAA1614,
TGFB3, ANKRD63, ZNF287, LTBP1, OPN1SW, ADRB2, BSG, STRAP, ITPKB, FARP1, PPP4R2, TTL, CCDC73, GJC1, LAPTM4A, BBLN, PCDH7, RGPD1, HPGD, GCNT7, TRIM17, PLAC9, ETNK2, NFATC2IP, ACTR3,
SLC7A5, CHRNB1, C4orf50, NUTM2A, COL7A1, MYBPC1, EP300, ALOX15, CYP4V2, SPI1, ABHD10, COA6, PPARA, KCNK12, UBA1, C1orf174, ZNF776, NLRP12, SNX2, NSUN5, SLC39A6

Decreased expression (90):
- CYB561D1 (cytochrome b561 family member D1)
- CACNA1I (calcium voltage-gated channel subunit alpha1 I)
- PCDHB4 (protocadherin beta 4)
- ANGPT4 (angiopoietin 4)
- IER5L (immediate early response 5 like)
- FZD1 (frizzled class receptor 1)
- CFAP74 (cilia and flagella associated protein 74)
- PRRX1 (paired related homeobox 1)
- EGFLAM (EGF like, fibronectin type III and laminin G domains)
- NOTUM (notum, palmitoleoyl-protein carboxylesterase)
- RBP4 (retinol binding protein 4)
- SLC46A1 (solute carrier family 46 member 1)
- RNASEL (ribonuclease L)
- DCAF4L1 (DDB1 and CUL4 associated factor 4 like 1)
- STOML1 (stomatin like 1)
- RLN1 (relaxin 1)
- OPRD1 (opioid receptor delta 1)
- EBF4 (EBF transcription factor 4)
- ABCC3 (ATP binding cassette subfamily C member 3)
- RAD9B (RAD9 checkpoint clamp component B)
- ACP4 (acid phosphatase 4)
- FLRT3 (fibronectin leucine rich transmembrane protein 3)
- GDPD3 (glycerophosphodiester phosphodiesterase domain containing 3)
- NMBR (neuromedin B receptor)
- PVALEF (parvalbumin like EF-hand containing)
- H2BC8 (H2B clustered histone 8)
- ESR1 (estrogen receptor 1)
- TMEM238L (transmembrane protein 238 like)
- C2orf66 (chromosome 2 open reading frame 66)
- LEF1 (lymphoid enhancer binding factor 1)
- RABGGTA (Rab geranylgeranyltransferase subunit alpha)
- HPSE (heparanase)
- SIN3A (SIN3 transcription regulator family member A)
- DNAJC3 (DnaJ heat shock protein family (Hsp40) member C3)
- TDG (thymine DNA glycosylase)
- ALDOA (aldolase, fructose-bisphosphate A)
- ABHD8 (abhydrolase domain containing 8)
- FOSL1 (FOS like 1, AP-1 transcription factor subunit)
- ARID2 (AT-rich interaction domain 2)
- ZNF619 (zinc finger protein 619)
- MRPS25 (mitochondrial ribosomal protein S25)
- L3MBTL2 (L3MBTL histone methyl-lysine binding protein 2)
- HEATR1 (HEAT repeat containing 1)
- DRC11 (dynein regulatory complex subunit 11)
- MECOM (MDS1 and EVI1 complex locus)
- GPKOW (G-patch domain and KOW motifs)
- CFAP221 (cilia and flagella associated protein 221)
- N4BP2 (NEDD4 binding protein 2)
- NPIPB13 (nuclear pore complex interacting protein family, member B13)
- LRRC8C (leucine rich repeat containing 8 VRAC subunit C)
- ARHGEF33 (Rho guanine nucleotide exchange factor 33)
- CCDC74B (coiled-coil domain containing 74B)
- MYLK4 (myosin light chain kinase family member 4)
- TPH2 (tryptophan hydroxylase 2)
- ATP5MG (ATP synthase membrane subunit g)
- NOD1 (nucleotide binding oligomerization domain containing 1)
- CNOT10 (CCR4-NOT transcription complex subunit 10)
- GADD45A (growth arrest and DNA damage inducible alpha)
- SLITRK3 (SLIT and NTRK like family member 3)
- GARIN2 (golgi associated RAB2 interactor family member 2)
- C2orf81 (chromosome 2 open reading frame 81)
- TMC3 (transmembrane channel like 3)
- RIN2 (Ras and Rab interactor 2)
- PIK3CB (phosphatidylinositol-4,5-bisphosphate 3-kinase catalytic subunit beta)
- REX1BD (required for excision 1-B domain containing)
- FDFT1 (farnesyl-diphosphate farnesyltransferase 1)
- MAPK10 (mitogen-activated protein kinase 10)
- NPTXR (neuronal pentraxin receptor)
- EMC8 (ER membrane protein complex subunit 8)
- TBC1D1 (TBC1 domain family member 1)
- CNFN (cornifelin)
- PHC1 (polyhomeotic homolog 1)
- CLCN3 (Cl-/H+ antiporter 3)
- LRRC4C (leucine rich repeat containing 4C)
- ANKRD39 (ankyrin repeat domain 39)
- CUL4A (cullin 4A)
- CBX3 (chromobox 3)
- RPLP2 (ribosomal protein lateral stalk subunit P2)
- SRFBP1 (serum response factor binding protein 1)
- ZCCHC14 (zinc finger CCHC-type containing 14)
- ZNF385A (zinc finger protein 385A)
- PKD1 (polycystin 1, transient receptor potential channel interacting)
- ZMPSTE24 (zinc metallopeptidase STE24)
- GLYATL2 (glycine-N-acyltransferase like 2)
- COPRS (coordinator of PRMT5 and differentiation stimulator)
- MAP2K6 (mitogen-activated protein kinase kinase 6)
- PRCC (proline rich mitotic checkpoint control factor)
- ARL16 (ARF like GTPase 16)
- CDK8 (cyclin dependent kinase 8)
- DNMBP (dynamin binding protein)
